Organism: Homo sapiens
Source: Enrichr library Sciplex Drug Perturbation Signatures 2025
Set type: genes differentially expressed after treatment with a drug or compound
Resource: https://jaspar.elixir.no/

Up-regulated or higher (499):
AAGAB, AAK1, ABCC1, ABHD2, ACD, ACTN4, ACTR6, ADAM10, ADAMTS14, ADAMTSL4, ADGRV1, AFTPH, AK1, AKR1C1, AMBRA1, AMFR, ANKRD11, ANLN, ANO6, ANTXR2, ANXA7, APLP2, APPBP2, AQR, ARHGEF12,
ARID1A, ATM, ATP11B, ATP2A2, ATP5F1B, ATP5F1E, ATP5MG, ATP6V0B, BAG6, BCL2L13, BCOR, BLM, BMAL2, BMP2K, BRD10, BRD4, BRWD1, BSG, BTAF1, BTN3A3, C2CD2, CALR, CALU, CANT1, CAP1,
CARNMT1, CASP8AP2, CATSPERG, CAVIN2, CBFA2T3, CCAR1, CCDC137, CCT7, CD320, CD47, CD63, CDC42BPA, CDCP1, CDIN1, CDK5RAP2, CENPP, CEP350, CHAF1A, CHCHD2, CHD1, CHD4, CHML, CHSY1, CLIC1, CLIP1,
CLSPN, CMAS, CMSS1, COP1, COPA, COX5B, COX6A1, COX7A2, CREB3L2, CREG1, CSTF3, CTSC, CTSD, CUL1, CUL4B, CUX1, CXXC5, DCTPP1, DCUN1D5, DDOST, DENND6A, DENR, DHRS3, DMWD, DNAJC2,
DNM1L, DNPEP, DOCK8, DPEP3, DPP8, DST, DYM, ECHDC1, ECM1, EDF1, EFCAB10, EGFL7, EHMT1, EIF2AK1, EIF2AK2, EIF3A, EIF3K, EIF4G1, EIF5, ELAPOR2, ELAVL1, ELP4, EMC3, ENO1, ENOSF1,
ENSA, EPRS1, ERMP1, ESYT1, EVI5, EWSR1, EXOC6, EYA3, F8, FAM120B, FAM178B, FAM78A, FANCD2, FAU, FBH1, FLVCR1, FNBP1, FNBP4, FTL, FXYD5, GAB2, GABRE, GALNT6, GANAB, GAPDH,
GFOD1, GGH, GGPS1, GLYR1, GMPR, GOLGB1, GPATCH8, GRB10, GSE1, GSPT1, GTF2I, GTF2IRD1, GTSE1, H4C3, HADHA, HEATR1, HERC2, HIPK2, HLA-E, HLCS, HNRNPA2B1, HNRNPF, HSPA5, HSPG2, HYOU1,
IDE, IGF2BP1, IKZF1, IL6ST, IMMP2L, INO80D, INSIG1, IQGAP2, KANTR, KATNAL1, KATNIP, KCMF1, KDELR1, KDM2B, KGD4, KHSRP, KIAA0319L, KIF11, KIF13A, KIF4A, KMT2A, KPNA4, LAMP2, LARP4B, LATS1,
LHFPL2, LIMK2, LIN54, LMAN1, LMBRD1, LNPK, LOC112694756, LRIG2, LRRCC1, LTBP1, MACROH2A1, MAD1L1, MAP4K4, MAPK8, MARCHF3, MARCHF7, MAVS, MBD4, MBNL1, MBOAT7, MBTD1, MCM4, MDK, MFSD12, MGME1,
MIMS2, MKI67, MLEC, MRPL13, MRTO4, MSI2, MSR1, MTDH, MTMR1, MTPN, MUSK, MYB, MYLIP, MYO18A, NALF1, NBAS, NCALD, NCAM2, NCAPG2, NDUFAF6, NDUFV3, NFAT5, NFATC3, NFE2L1, NFE2L2,
NFIA, NLK, NOL8, NOMO1, NR2C2, NR2F2, NSD3, NSRP1, NUCB2, NUCKS1, NUDC, ORAI2, ORC6, OSBPL5, P2RX1, P4HB, PABPC1, PCBD2, PCDHB16, PCED1B, PCGF6, PCM1, PCNT, PCSK6, PDAP1,
PDE3B, PDPK1, PEAK1, PFKP, PHACTR2, PHACTR4, PHC2, PHF12, PHIP, PHKA2, PHKB, PHTF2, PIEZO1, PIGC, PIKFYVE, PLD3, PLEC, PMEPA1, PNISR, POLD2, POLK, POTEF, PPIB, PPIG, PPM1F,
PPP1R9B, PPP6R1, PRDX5, PRKAR2A, PRKDC, PRP4K, PRPF8, PRR12, PRR14L, PRRC2B, PTMA, PTMS, PTTG1IP, PUM1, PURA, QPRT, R3HDM2, RAB3GAP1, RABL6, RAI14, RASGEF1B, RBL1, RBM15, RCSD1, RERE,
RHOC, RICTOR, RNF149, RNF157, RO60, RPL10A, RPL13A, RPL14, RPL15, RPL18, RPL19, RPL22, RPL3, RPL31, RPL32, RPL35A, RPL37A, RPL39, RPL7, RPL8, RPLP0, RPLP1, RPLP2, RPN1, RPRD2,
RPS12, RPS17, RPS18, RPS21, RPS24, RPS27A, RPS28, RPS6KC1, RPS8, RPS9, RPSA, RRP1B, RRP9, RSRC1, RSRP1, RTF1, RUNX1, SAMD4A, SATB2, SCAF11, SCN9A, SELENOF, SERBP1, SET, SFTPA2,
SHPRH, SKA2, SLC1A5, SLC25A25, SLC25A37, SLC27A2, SLC2A3, SLC38A10, SLC60A2, SMAD2, SMAD5, SMG7, SMURF2, SNRPA, SNX4, SORBS1, SOX5, SOX6, SPG7, SPNS1, SPTBN1, SRPRA, SRRM1, SRRM2, SSBP2,
SSR2, SSR4, SSU72, STAT5A, STAU2, STIM1, STING1, STK40, STRBP, STXBP5, SUGP2, SUMF1, SUMO2, SUZ12, SYNCRIP, SYPL1, SZRD1, TAF1D, TBC1D14, TBL1X, TCERG1, TCF3, TES, TESC, TESK2,
TET1, TFR2, TFRC, TGFB1, THOC2, TICAM1, TIMP1, TLN1, TM9SF3, TMBIM6, TMCO1, TMEM131, TMEM245, TMPO, TNFAIP8, TNKS, TNRC18, TP53BP1, TPR, TRAM2, TRIB3, TRIM44, TRMT2A, TRPM7, TUBB,
TUBB6, TUBGCP4, TUFM, TXNIP, UBA3, UBC, UBE2D3, UBE2L3, UBE2M, UBTF, UGGT1, UQCC1, USP14, USP33, UVRAG, VDAC2, VEZT, VIM, VKORC1L1, VPS13A, VPS72, VTI1A, WAC, WAPL, WASF2,
WASHC4, WDHD1, WDPCP, WDSUB1, XKR3, XPNPEP3, XPO5, YDJC, YME1L1, YWHAE, YY1, ZC3H18, ZCCHC7, ZDHHC14, ZFP36L2, ZHX3, ZKSCAN1, ZNF100, ZNF236, ZNF43, ZNF655, ZNF800, ZNRF3, ZSCAN5A

Down-regulated or lower (499):
TAB2, PARN, REV3L, STK24, USP47, CTBP2, CR1L, AKAP8L, EVL, ERBIN, FBXL17, HECTD4, ZNF146, GOLM2, BTBD7, TOP1, CDK19, RBPJ, TRAPPC8, PRKRIP1, SERPINA2, DNAH14, SEC24B, RUBCN, ZNF804B,
WDR44, ST8SIA6, SEMA3A, AFMID, SLC9A1, TCF12, CTNNBL1, TJP1, POLR3A, UBE2E1, CHD8, GAPVD1, SNRNP40, RPS11, DNAAF9, TSLIG1, SLC3A2, DCAF10, PHF21A, THEM4, HECTD1, PPARGC1B, LIFR, HNRNPR, MPZL1,
FCHSD2, PRKCSH, LARP1, MEGF8, CHUK, PPA2, DGKH, SUSD1, GRAP2, ZNF398, FBXO28, UBR1, MARK3, TMEM43, KDM5B, POM121C, ATXN7L1, ANP32B, ASCC1, ZRANB3, NECTIN2, CAPZB, FKBP5, AKAP8, RAB1A,
GOSR1, MORC3, LETM1, KIF18B, ATP5MC3, CCNT1, KANSL1, PTPN2, KMT5B, SMARCA4, MTR, FAF2, ACBD3, ECPAS, SETDB1, FBXO42, AGL, PTGES2, PTPRB, GNGT1, SLC37A3, RNF168, TMEM135, NRDC, NME7,
BAZ2B, DBF4, SRPK1, PIF1, TIAM2, ASF1B, COASY, ACBD6, ACTN1, GPBP1L1, R3HDM1, PRKCA, FOXN2, PPP2CB, LRBA, NOC2L, PTK2, CFDP1, RUVBL2, CNKSR3, NMRAL1, KRT8, TXNDC16, TMEM164, ZNF789,
SLC25A43, PPP5C, PTPRS, KPNB1, SLC25A21, CLASP2, JARID2, NUP160, LYRM4, MINDY3, CNOT10, CLASP1, RSF1, ZFPM2, TBCD, RNASE3, FAM20B, SNRPB, BAIAP2L1, GART, MFSD11, HM13, RANBP10, EPB41, KPNA6,
MICAL3, PSMD1, DRC8, RAB7A, CELF1, CDYL, UBR2, CDK13, H2BC15, CDC25C, CLTC, ABCB7, SBF2, NUDCD3, PTPRA, ADAM9, PWWP2A, URI1, FGF13, ANKRD27, SENP6, RAB27A, XPO4, MAP4, MOB1B,
SEC11A, MINDY2, TFPI, CATSPER2, SFT2D1, KPNA1, ABL2, NDC1, UBE3C, USP15, PLEKHM2, MRTFA, STK4, ZEB2, PSMD8, MTCL1, CENPC, ELOVL6, CCDC174, SGMS1, CSNK2A2, SLC22A23, CDKAL1, SINHCAF, TUBA1B,
KNTC1, TET3, KDM3A, ELP3, SLC33A1, TMEM131L, CTNNA1, IP6K1, CCT3, XRCC2, CBFA2T2, ADSS2, GGT7, CCDC138, FERMT3, ADD3, ADAT2, ASCC3, SGO2, TMEM209, HNRNPA3, SDHC, ABL1, NPEPPS, TRMT1L,
TKT, PRPF40A, MAPKBP1, EIF3I, SQLE, RFC2, ARID2, LRRFIP2, RNF216, SBNO1, ST3GAL3, GCC2, DYNC2I1, LSG1, PITPNB, MED13L, SELENOI, ZFAND3, IFT88, MMS22L, CD46, PARD6B, SH3GL1, CHKA, FNDC3A,
VTA1, HNRNPU, PELI1, CNOT4, ATG7, ARHGAP21, RELN, SLC39A11, SLC38A9, PIBF1, TMEM63B, FAM135A, JAK1, WDR75, VPS13B, SEPTIN11, ANKRD17, SRMS, ATP11A, PPP2R5A, TRA2A, MTCH2, SOS1, RDX, PRKCI,
CDCA2, AP2B1, FNDC3B, FHIT, FBXW7, ATXN7, SLCO2B1, DDX17, WDR33, ATP2C1, NIPBL, WARS1, DMTF1, ACSL4, RPF2, TRIM24, YES1, STX18, JUP, NUFIP2, CABIN1, CFH, KCTD20, ZCCHC17, SEC31A,
ATXN3, NLRP1, SORT1, TBC1D32, KSR1, SFMBT2, ERC1, UBR5, CPED1, MRTFB, PRKCB, BMPR2, USP8, HBG2, UHMK1, MBNL2, RBM6, GULP1, RAP1GDS1, CUL2, TMC6, WSB1, SDHAF3, MON2, UBR3,
ZNF496, ATAD2B, PPM1D, EML4, HOOK3, CDK6, ELOVL5, FAM193A, DDX10, SIRAL2, PPP6R2, E2F3, IGF2BP3, HSP90B1, IDH2, TBCK, CCNC, TMEM230, NOP58, TSC22D2, GCLM, PDSS2, STRN3, KIFC3, EHBP1,
ALG13, H2AC6, HS2ST1, NCOA7, PTEN, LSM14A, GBE1, ESYT2, PTPN7, FKBP15, FAM222B, SLMAP, MEF2C, TNPO2, MDM2, RNF169, SIL1, DLGAP3, RAB5A, TNIK, ANKIB1, MKNK1, OGDH, TNRC6B, DYNC1H1,
ANAPC5, RABEP1, DBF4B, EEA1, ZMYND8, DCAF6, FRS2, ACSS2, VPS54, CSPP1, IPO7, WWC2, KYNU, FAM168A, DBN1, DGCR2, NUSAP1, ITCH, CRLF3, ZNF318, TAF1, FBXL13, YEATS2, ARIH2, GALNT2,
TARS1, PRKAR2B, LYPLA1, CDC7, PARD3B, EEF1D, CD2AP, COPS2, MKLN1, NAV1, NEMF, PPP3CA, SYNJ2, SIPA1L1, ATP6V0E1, HSPD1, PUS7, RARS2, FNIP2, FXR1, SPRED1, KMT2C, HDAC8, PABPC4, PMM2,
CREBBP, SRP54, FBXO17, SFXN5, TOP2B, CEP85, RYBP, PSMD11, SAMSN1, TAC4, COG5, SLC6A6, HIP1, MAML2, PXDN, XYLB, PICALM, SSH2, NRIP1, RANBP9, CDC123, TNPO3, PDE4D, PDXDC1, FAM13B,
DSCAM, UBE2N, ASXL2, MAN2A1, NCOA3, AFF1, ZBTB11, ARHGAP11B, FER, BMPR1A, QKI, ARIH1, ILRUN, FBXO11, DNAJC6, PPM1E, PACS1, SEPTIN6, ACACA, HERC1, ABCF2, RSBN1L, CNNM2, CDC27, PHF19,
APBA2, DCHS2, MECP2, SMYD3, CTR9, KLHDC10, LPCAT3, AP1G1, PRPF38B, GNPDA1, SLC35E3, ADCY7, OTUD7B, CFAP44, TAF15, ORC3, CERT1, PLCD1, CRKL, ARB2A, NUP43, UBN2, FUBP3, VDAC1

Gene set: K562 CEDIRANIB 100NM 24H
